# Larotrectinib_SW 1088

Organism: Homo sapiens
Source: Harmonizome dataset Tahoe Therapeutics Tahoe 100M Perturbation Atlas
Set type: drug perturbation
Association: gene-drug perturbation associations by differential expression of gene following drug perturbation
Measurement: gene expression by RNA-seq

Larotrectinib perturbation in SW 1088 cell line (Tahoe Therapeutics)

Increased expression (100):
- IGFBP3 (insulin like growth factor binding protein 3)
- TIMP3 (TIMP metallopeptidase inhibitor 3)
- P4HB (prolyl 4-hydroxylase subunit beta)
- EGFR (epidermal growth factor receptor)
- TGFBI (transforming growth factor beta induced)
- NDRG1 (N-myc downstream regulated 1)
- NAMPT (nicotinamide phosphoribosyltransferase)
- ITGA2 (integrin subunit alpha 2)
- CDH13 (cadherin 13)
- ERRFI1 (ERBB receptor feedback inhibitor 1)
- SYNPO (synaptopodin)
- MYH9 (myosin heavy chain 9)
- VEGFA (vascular endothelial growth factor A)
- HSP90AA1 (heat shock protein 90 alpha family class A member 1)
- IMMP2L (inner mitochondrial membrane peptidase subunit 2)
- HMGA2 (high mobility group AT-hook 2)
- RAI14 (retinoic acid induced 14)
- AKAP12 (A-kinase anchoring protein 12)
- RUNX1 (RUNX family transcription factor 1)
- DCBLD2 (discoidin, CUB and LCCL domain containing 2)
- PTPN14 (protein tyrosine phosphatase non-receptor type 14)
- NCOR2 (nuclear receptor corepressor 2)
- SRGAP1 (SLIT-ROBO Rho GTPase activating protein 1)
- NRXN3 (neurexin 3)
- EHBP1 (EH domain binding protein 1)
- LAMB1 (laminin subunit beta 1)
- PLOD2 (procollagen-lysine,2-oxoglutarate 5-dioxygenase 2)
- ZMIZ1 (zinc finger MIZ-type containing 1)
- CLMP (CXADR like cell adhesion molecule)
- MYLK (myosin light chain kinase)
- GLIS3 (GLIS family zinc finger 3)
- VEGFC (vascular endothelial growth factor C)
- PFN1 (profilin 1)
- PMEPA1 (prostate transmembrane protein, androgen induced 1)
- SNX13 (sorting nexin 13)
- MSN (moesin)
- ABLIM3 (actin binding LIM protein family member 3)
- FRMD4A (FERM domain containing 4A)
- SLC2A1 (solute carrier family 2 member 1)
- TPM3 (tropomyosin 3)
- KYNU (kynureninase)
- ALK (ALK receptor tyrosine kinase)
- PRKCA (protein kinase C alpha)
- HDAC9 (histone deacetylase 9)
- MICAL3 (microtubule associated monooxygenase, calponin and LIM domain containing 3)
- IGFBP5 (insulin like growth factor binding protein 5)
- EGR1 (early growth response 1)
- COL5A1 (collagen type V alpha 1 chain)
- STC2 (stanniocalcin 2)
- RNF145 (ring finger protein 145)
- MYO1E (myosin IE)
- OSMR (oncostatin M receptor)
- RPS6 (ribosomal protein S6)
- IL6 (interleukin 6)
- SETBP1 (SET binding protein 1)
- PTPN12 (protein tyrosine phosphatase non-receptor type 12)
- KMT2C (lysine methyltransferase 2C)
- FAM120A (family with sequence similarity 120 member A)
- ROCK2 (Rho associated coiled-coil containing protein kinase 2)
- WWTR1 (WW domain containing transcription regulator 1)
- NSMCE2 (NSE2 SUMO ligase component of SMC5/6 complex)
- YBX1 (Y-box binding protein 1)
- FNDC3A (fibronectin type III domain containing 3A)
- SPATS2L (spermatogenesis associated serine rich 2 like)
- FAF2 (Fas associated factor family member 2)
- LRRFIP1 (LRR binding FLII interacting protein 1)
- IGF2BP2 (insulin like growth factor 2 mRNA binding protein 2)
- RALGAPA2 (Ral GTPase activating protein catalytic subunit alpha 2)
- TLN1 (talin 1)
- UBXN4 (UBX domain protein 4)
- SLTM (SAFB like transcription modulator)
- ETS1 (ETS proto-oncogene 1, transcription factor)
- LRCH1 (leucine rich repeats and calponin homology domain containing 1)
- RAB7A (RAB7A, member RAS oncogene family)
- CACNA1C (calcium voltage-gated channel subunit alpha1 C)
- MAP4 (microtubule associated protein 4)
- HYOU1 (hypoxia up-regulated 1)
- CUX1 (cut like homeobox 1)
- RPL11 (ribosomal protein L11)
- CDC42BPA (CDC42 binding protein kinase alpha)
- RIN2 (Ras and Rab interactor 2)
- MAF (MAF bZIP transcription factor)
- CSMD2 (CUB and Sushi multiple domains 2)
- SYNE2 (spectrin repeat containing nuclear envelope protein 2)
- FRMD5 (FERM domain containing 5)
- LOC102724023 (glutamine amidotransferase class 1 domain containing 3B)
- KPNA4 (karyopherin subunit alpha 4)
- LAMB3 (laminin subunit beta 3)
- LIMA1 (LIM domain and actin binding 1)
- SH3RF1 (SH3 domain containing ring finger 1)
- SATB2 (SATB homeobox 2)
- ZNF638 (zinc finger protein 638)
- ABTB2 (ankyrin repeat and BTB domain containing 2)
- CAMK2N1 (calcium/calmodulin dependent protein kinase II inhibitor 1)
- ITGB3BP (integrin subunit beta 3 binding protein)
- MPRIP (myosin phosphatase Rho interacting protein)
- CYLD (CYLD lysine 63 deubiquitinase)
- ATF4 (activating transcription factor 4)
- SYAP1 (synapse associated protein 1)
- STXBP1 (syntaxin binding protein 1)

Decreased expression (100):
GAPDH COL6A3 HSPA5 COL1A2 SPARC COL1A1 TMSB10 CALU UBC AHNAK SDC4 OGA SOD2 P4HA2 MT2A CYP1B1 LOXL2 HSP90B1 RAB1A ANXA2 CANX ANKRD17 COL6A2 HNRNPA2B1 ITGA5
SRP54 CCNI TXNIP ZC3HAV1 CAVIN1 P4HA1 SCD HOOK2 HNRNPH1 B2M EIF1 RTN4 HDLBP SEC31A ITGB1 EMP1 RLF RHEB MYOF KCNMA1 AP3B1 ARL6IP1 SEPTIN7 HBP1 LMAN1
DDIT4 COG5 PRRC1 MT1X SEC23A GNAS H3-3B ENO1 MATR3 COL5A2 ANO6 MBD5 LOC112694756 PTMA SEC24D TPM4 SPAG9 TRA2A PTGES2 TFG ARRDC3 ZNF207 ARF4 HYCC1 TBC1D23
ZCCHC7 SAR1A PAPSS2 ESYT2 TENT5A FTL OSBPL9 CD109 FAM13A GLS2 RHOA SLC16A1 VCL ELL2 CFDP1 MTPN TUBB CALM2 HSP90AB1 TPM2 MMP14 LONP2 TM4SF1 LOX ADM
